Organism: Rattus norvegicus
Source: Enrichr library Drug Perturbations from GEO
Set type: genes differentially expressed after treatment with a drug or compound
Resource: http://www.ncbi.nlm.nih.gov/geo/

Up-regulated or higher (385):
Atp6v1d, Acsl3, Map2k6, Prdx2, Gnai2, Arhgef9, Mt1a, Pomp, Psme4, ZH16, Rpl27, Gucy1b1, Rgs9, Ndrg2, Rpl3, Evl, Gad1, Dnajb1, Ncdn, Calm2, Cst3, Syp, Tmed10, Itih3, Ntsr2,
B2m, Pde1b, Ndufv2, Plec, Ndufs6, B4galt6, Gstm7, Pex14, Tecr, Sec62, Flot1, Lep, Cdc42ep3, Gaa, Bex3, Plekha1, mt-Cytb, Nrn1, Fth1, Gdi1, Ehmt2, Srsf5, Pttg1ip, Hmgcs1, Rpl6,
Ndrg4, Apex1, Rbck1, Pip4p1, Rps6, Arrdc1, Ylpm1, Cpe, Ptov1, Plat, Snrpel1, Cox7a2, Pgk1, Mrfap1, Ywhab, Ndufc2, Hnrnpa2b1, Rab10, Tpst2, Eef1g, Hspa5, Snrnp70, Slc6a1, Slc27a1, Map1lc3b,
Gstm1, Arc, Cox6b1, Ppp2cb, Rpl8, Csrp1, Atp5f1a, Btg1, Stx1b, Pgam1, Gpr176, Xpnpep1, Actg1, Tomm20, LOC100362049, Atp5f1c, Vps29, Cdo1, Mta1, Mlnr, Snap25, LOC100363434, Nefm, Fos, Psat1,
Psmb4, Dnm1, Ctss, Gnas, Th, Cyp2a1, Psmb2, Btg2, Rplp2, Vps52, Pcbp4, Fhip2b, Wiz, Rpl27a, Sparc, Rpl35, Nme1, Hbe2, Hsp90b1, Ddit3, Ywhah, Mllt10, Eef1a1, Ptprs, Hsp90ab1,
Aurkaip1, Atp5f1b, Cd63, Arpc4, Nr4a1, Dync1h1, Tac1, Cacnb1, Pcp4, Tuba1a, Anapc5, Ctsl, Gde1, Rab11b, Got1, Ywhag, Nnat, Camk2b, Srpk2, Nedd8, mt-Co1, Zfand6, Junb, Hspa1b, Cpsf4,
Ubxn1, Rpl14, Serinc3, Hpca, Slc12a5, Prdx6, Rps12, Egr4, Pfkp, Calb1, Ncam1, Chgb, Tsc22d1, Ddx3x, Cnn3, Ndufa3, Penk, Gpd1, Slc32a1, Atp5mc2, Arpp21, Hspa1a, Pgm1, Fhip2a, Fbxo2,
RT1-A2, Ube2j2, Hsph1, Ctbp1, Slc25a4, Scg5, Trdmt1, LOC257642, Ddt, Ptk2b, Timm23, Zfp36, Cltc, Ptprn, Apbb3, Arf4, Myt1l, Rhob, Hsp90aa1, Grb10, LOC100361259, Rheb, Ppp1r10, Rps11, Timp2,
Glul, Map3k12, Tspan3, Tpt1, Spock2, Rps8, Timp1, Smim12, Slc7a5, Id2, Rab6a, Ndufb3, Sqstm1, Mtor, Reln, Ptpn5, Bnip3l, Cd59b, Mt3, Acsl6, Gabarapl2, Rpl23, Sparcl1, Rpl8l1, Hspd1,
Actb, Nfkbia, Gnao1, Rps24l7, LOC100362110, Nsg1, Egr1, Bhlhe41, Hspb1, Pet100, Eif4h, Morf4l2, Atp5po, Rps19, Zmym3, Cd81, Paics, Sart3, Rps5, Ppp3ca, Mycbp2, Cyfip2, Basp1, Thy1, Ywhae,
Coxfa4, Ndufs7, Elob, Cbfb, Pebp1, Napa, Dnaja2, Litaf, Slc18a3, Ubb, Fkbp1a, Ttc3, Nme2, Sdhaf2, Myrf, Cycs, Hspe1, Gnb2, Rpl21, Srsf11, Gstm5, Timm17a, Rpl23a-ps20, Ap2m1, Rps29,
Set, Acy1, Tulp1, Cartpt, Cdk17, mt-Co2, Rraga, Cnbp, Txn2, Gabrb2, Rab11fip3, Hmox1, Mfsd6, Slc6a8, Psma6, Auh, Alpl, Naca, Rpl30, Slc3a2, Clta, Psmc5, Ndufs5, Rabggtb, Itm2b,
Mat2a, mt-Atp6, Scd, Ppp2ca, Gfap, Apoe, Resp18, Psmc1, Gsk3a, Rps2, Sod1, Hspa8, Rtn1, Hnrnpf, Dusp1, Ccnl1, Rpl19, Mapt, Dock9, Cited2, Dctn1, Prdx1, Ndrg3, Rpl24, Sdcbp,
Ywhaz, Pitpna, Ica1, Rpl26, Acot7, Pdia6, Grik5, Inpp4a, Cox5a, Serpine2, Rpl17-ps1, Sgk1, Grina, Mtmr7, Nxf1, Ftl1, Acly, Dnaja1, Srsf2, L1cam, Rps27a, Rpl5, Slc25a11, Hadha, Dnmt1,
Fabp6, LOC100233206, Vim, Prnp, LOC361942, Ptp4a1, Dnpep, Msmo1, Dusp6, Insig1, Sdha, Gja4, Rps18, Oxt, Ptpmt1, Ndufb10, Arl4a, Cd200, Agrn, Zfp36l1, Mtarc2, Bcan, Tmem47, Ppp2r1a, Capza2,
Tmt1b, Ccdc124, Hikeshi, Cdipt, Scg2, Rpl13a, Pja2, Rabac1, Eif4g2, Mapkapk2

Down-regulated or lower (214):
Rps25, Rpl22, Map1a, Mt2, Atp1b1, mt-Nd1, Ngfr, Nefl, Lyz2, Pcolce, Tmbim6, Uba52, Pip5k1c, Hbb-b1, Akr1a1, Aldoa, Ttr, Pex1, Aph1a, Nrgn, Pabpc4, Ola1, Ccl2, Chn1, Grid1,
Hba-a3, Arl11, Syt17, Rps26, Psmc3, Rps14, Olfm1, Ppp1r1a, Ctsd, Cck, Tf, Prkar1b, Tmsb4x, Fau, Mbp, Rpl36al1, Ndufb4, Eno2, Eef1a2, Cox4i1, Lgals3bp, Gpx4, Selenow, Igfbp2, Gabrd,
Cap2, Psmb5, Rab3a, Sv2b, Atp5pd, mt-Co3, Sh3gl2, Pip4k2c, Snrpd2, Adcy2, Rpl9, Myl6b, Guk1, Csnk2b, Pgf, LOC286992, Stxbp1, Inf2, Enpp2, Plp1, OLR1696, Ldha, SLCO1A2, Furin, Slc4a2,
Ina, Tom1l2, Lzts1, Rps24, Npy, Rpl32l3, Atp6v0c, Acp2, Gas7, Cfl1, mt-Nd5, Tubb5, Mdh1, Rpn2, Cdk16, Tpi1, Frmd5, Matk, Bin1, Bsg, Cox6a1, Slc25a3, Gnb1, Git1, Mfge8,
mt-Nd2, Iqsec1, Ctxn1, Calm1, Dynll1, Park7, Slc8a1, Ndufa8, Slfn2, Akt1, Rps3, Kcnh1, Gipr, Dynlrb1, Cox8a, Eno1, Capns1, Rpl36, RT1-Cl, Faim2, RT1-CE12, Stard3, App, Eaf1, Ensa,
Nell2, Cnksr3, Lcat, Lgals1, Ndufv3, Prm3, RGD1562409, Atn1, Septin5, Bcat1, Or7d11b-ps1, Klc1, Serbp1, Pi4ka, Oaz1, Plekhm2, Ino80e, Cdc37, Larp1b, Mgst3, Ifitm3, Ralgds, Fdps, Rps10, Adissp,
Tagln3, Cyc1, Serpind1, Uqcr11, Mcpt1, Syn1, Ppp1ca, Alkbh7, Vtn, Apod, Or5a3, Unc50, mt-Nd4, Olr1469, Ndufb2, Ppia, Rara, Elavl4, Rps21, Bckdk, Rps16, Rpl12, Lgals9, Tuba4a,
Scd3, Hbbl1, Sptbn2, Gjb1, Crip2, Cplx1, LOC100361879, Tuba1c, Il4r, Vsnl1, Pkm, Pak1, Ckmt1, Ppp1cc, Mdh2, Sncb, Ndufb9, Copz1, Gabbr2, Tmem205, Ckb, Stx1a, Vamp2, Pllp, Tmem59,
Map2k2, Hibadh, Slc25a5, Camk2n1, Mobp, Nek7, HBA1, Rplp0, Hivep2, Atp2b2, Rps15a, Fkbp2, Mal, Arf5, Tuba1b

Set: estradiol DB00783 rat GSE5315 sample 2537
Study: GSE5315
